BB-87-YF54_10uM
Homo sapiens, Harmonizome dataset NIBR DRUG-seq U2OS MoA Box Gene Expression Profiles

Dose=10uM, 2-[(6-Methylpyridin-2-yl)carbamoyl]-4-(trifluoromethyl)benzoic acid (Novartis, 72947482)

Link: https://pubchem.ncbi.nlm.nih.gov/compound/72947482
Set type: drug perturbation
Association: gene-drug perturbation associations by differential expression of gene following drug perturbation
Measurement: gene expression by RNA-seq

Increased expression (1):
CCT3
